Organism: Homo sapiens
Source: CM4AI KOLF21J CRISPRi Gene Perturbation Atlas, Harmonizome

Up-regulated genes (205):
ABCA9, ACADL, ACY3, ADAMTSL5, ADCY3, ADGRF3, AMN, ANKRD62, ANKS4B, APOA1, APOA2, ARGFX, ARHGAP15, ARL2BP, ASB14, ASB4, ASIC4, ATG9B, BDKRB2, BRF1, C3orf22, CA6, CASTOR2, CATSPERT, CBFB,
CCDC102B, CCDC87, CCNI2, CCS, CD1D, CD34, CELF3, CEP43, CERS3, CFAP97D2, CGB2, CLEC19A, CLEC20A, CMTM2, CNTNAP4, COL9A2, COPZ2, CORO6, COX7A1, CPLANE2, CTXND2, CYSRT1, DDX60L, DENND2D, DEPP1,
DGKD, DIABLO, DIPK1C, DKKL1, DLGAP3, DUOX2, ELF2, EMCN, ERICH6B, ERVFRD-1, ETV7, EVI2A, F9, FAM117B, FAM161B, FCN3, FCRLB, FDXR, FGF6, FOSB, FOXD4L6, FRMPD1, FUT6, GCKR, GDF10,
GLYATL1B, GPR146, GPR22, GRIN2B, GRK7, GTF3C2, H2BC10, H3C3, HBA2, HCN2, HNF1A, HPF1, HSPB2, HYPK, IGIP, IL21R, IRX1, IRX5, ISLR2, ITGA10, ITGB7, KCNA5, KCNA7, KCNJ1, KCNK16,
KCNRG, KIAA1191, KLHL41, KLHL6, KRT80, KRTAP5-10, LENEP, LGALS12, LGSN, LIFR, LIN28B, LOC124902436, LOC124903317, LPO, LRG1, LRIT3, LRRC38, LRRD1, LY96, MAP1LC3C, MBLAC1, MCM4, MEAF6, MINDY4B, MMP19,
MNMIP1, MS4A4A, MYL10, NECAB2, NGB, NOL9, NR5A1, NT5DC4, OBSCN, OR52E4, OR8D4, P2RY6, PADI6, PARN, PARVG, PBOV1, PCDHGA4, PEAK3, PIH1D2, PIP, PKP1, PLA2G2A, PLXNB1, POM121C, POSTN,
PPP1R3G, PRND, PXT1, RAB7B, RASAL3, RFPL2, RGPD5, RIBC1, RORC, RPA4, RPS11, RSPO1, SEC23IP, SEPTIN6, SFTPB, SHBG, SLC15A5, SLC25A45, SLC5A9, SPATA45, SPEGNB, ST18, STARD3, STARD5, STOML3,
SYT15, TAF1, TAFA3, TBX20, TEX38, THBD, TMEM100, TMEM132C, TMEM38A, TMEM61, TRPM1, TRPM2, TTLL10, UGT1A8, VGF, VN1R1, VSTM1, WDR46, YARS2, YLPM1, ZAR1L, ZMAT5, ZNF280D, ZNF491, ZNF500,
ZNF555, ZNF875, ZNF98, ZNF99, ZNG1A

Silenced gene: PTRHD1
